Gene set: EGF-SKBR3
Species: Homo sapiens
Database: Enrichr library LINCS L1000 Ligand Perturbations
Set type: genes differentially expressed after treatment with a ligand
Resource: https://clue.io/

Up-regulated or higher (153):
PTHLH, KRT6A, TICAM1, MIR22HG, SH3BP4, MYLK, ITGB4, EGR2, STK17A, PPP1R15A, KLF10, CHIC2, EPHA2, KRT6B, TFF1, SERPINB5, PLAUR, NR4A1, PI3, CCN1, CDA, DDX3Y, MCL1, CCN2, TIGAR,
LIF, ARPP19, CTSZ, UPP1, EDN1, QSOX1, KLF2, LGALS4, OSBPL3, GATA3, STX1A, CYTH1, INSIG1, KLF6, VIM, SDC4, BHLHE40, CBLB, DUSP4, BTG3, GDF15, UAP1, FKBP14, ZFP36, PFKP,
SPRR1A, PHLDA2, FOSL1, BAG3, VEGFA, SERPINE1, KRT17, JUNB, GABPB1, TSPAN8, PHLDA1, ELL2, TNFRSF10B, TCIM, SCD5, IGFBP3, DUSP2, CDKN2A, KRT14, EIF1AY, KLF4, VNN1, AMD1, NCK1, TSC22D2,
DUSP5, LDLR, RGS1, LAMC2, GEM, IRS1, AREG, AKAP12, TM4SF1, TNFAIP3, S100A2, CD69, SLC2A3, IER3, SFN, TIPARP, TFAP2A, CCL2, MAFF, ADAM19, KYNU, ATF3, NR4A2, FBN2, EGR1,
ISG20, PLAU, SLC7A11, NUP58, ETS2, CAB39, S100P, MAPK6, BNIP3L, ODC1, GBP1, IER2, TUBB2A, MARCKSL1, INHBA, ERO1A, DUSP1, ADAMTS1, HBEGF, FOSB, CXCL14, MMP12, STC1, LMNA, DDX21,
TRIB1, SIK1, SERPINB2, GPRC5A, FOS, GAL, SOX9, PMEPA1, ADM, DNMBP, KRT16, SLCO4A1, AGR2, FHL2, RPL36, GLRX, SMAD3, CEMIP2, EGR3, CCL8, PPP2R2A, JUN, F2RL1, KDM5D, KDM5B,
DSP, MSMO1, CD55

Down-regulated or lower (157):
ACTR2, ADD3, ADIRF, ALOX5, ANXA4, ARHGEF40, ASPN, ASS1, BCL11A, BHLHE41, BPIFA1, C14orf132, C6orf62, C7, CCDC47, CD14, CD302, CEP15, CFB, CHRDL1, CLU, CNN3, COMT, COQ8A, CPD,
CPE, CPT1A, CRIP1, CRIP2, CRK, CX3CR1, CXCL12, CYP4B1, DCN, DEPP1, DHRS2, DKK3, DLK1, DPYD, DPYSL2, DPYSL3, DROSHA, DTX4, ECM2, EFS, EHF, EIF1AX, EIF5, EIF5A, ELANE,
EMP2, EPHA3, EPHX1, EPS8, FBXO21, FCER1A, FGG, FN1, FOLR1, FRZB, FXYD6, GABRP, GAGE3, GAS1, GCA, GLS, GPM6B, HERPUD1, HLF, HSP90B1, IFT122, IGFBP2, IGLV2-23, IL1R1, IRAK3,
KBTBD11, KCTD12, LMO3, LPCAT1, LRRC1, LTF, MAGEH1, MAOB, MEIS2, MGP, MIS18BP1, MKKS, MMP14, MS4A6A, MT1M, MTRR, MYH10, NCAM1, NDRG2, NDUFS6, NFASC, NIBAN1, NPTX2, NR1D2, NUPR1,
OLFML3, P4HB, PAPSS2, PCMTD2, PDZD2, PEG10, PEG3, PEX11A, PLAGL1, PNMA8A, PPM1H, PPP1R3C, PRKCD, PROM1, PTGIS, PUDP, PURA, RAD21, RARRES2, RFC5, RGS13, RNF130, RPL27A, S100A8, S100A9,
SCARB2, SCGB1A1, SCGB1D2, SELENOP, SF1, SKP2, SLC15A2, SLC38A2, SLC5A6, SLPI, SNX7, SRD5A1, TARP, TCEAL2, TMPO, TMT1A, TNFSF10, TNS3, TPD52L1, TPPP3, TRIL, TRIM24, TSPYL5, UBA1, VCAN,
VTCN1, WFS1, YWHAE, ZDHHC11, ZNF423, ZNF467, ZNF652
